CPC015 HEPG2 6H-nocodazole-10.0
Homo sapiens, Enrichr library LINCS L1000 Chem Pert

Set type: genes differentially expressed after treatment with a drug or compound
Resource: https://clue.io/

Up-regulated or higher (85):
- ACKR4 (atypical chemokine receptor 4)
- ACTL7B (actin like 7B)
- ACTL8 (actin like 8)
- AKR1B1 (aldo-keto reductase family 1 member B)
- ANGPTL2 (angiopoietin like 2)
- ANKRD10 (ankyrin repeat domain 10)
- ANXA11 (annexin A11)
- APBB2 (amyloid beta precursor protein binding family B member 2)
- ASIC2 (acid sensing ion channel subunit 2)
- ATP11A (ATPase phospholipid transporting 11A)
- ATP2B1 (ATPase plasma membrane Ca2+ transporting 1)
- ATP8A1 (ATPase phospholipid transporting 8A1)
- BGN (biglycan)
- BLVRB (biliverdin reductase B)
- BRCA1 (BRCA1 DNA repair associated)
- CACNB1 (calcium voltage-gated channel auxiliary subunit beta 1)
- CACNG5 (calcium voltage-gated channel auxiliary subunit gamma 5)
- CALM1 (calmodulin 1)
- CAPN10 (calpain 10)
- CARMIL1 (capping protein regulator and myosin 1 linker 1)
- CASP1 (caspase 1)
- CCL19 (C-C motif chemokine ligand 19)
- CCR9 (C-C motif chemokine receptor 9)
- CEP72 (centrosomal protein 72)
- CHD8 (chromodomain helicase DNA binding protein 8)
- CLDN7 (claudin 7)
- CLN8 (CLN8 transmembrane ER and ERGIC protein)
- COL18A1 (collagen type XVIII alpha 1 chain)
- CORO1A (coronin 1A)
- CTTN (cortactin)
- DDX17 (DEAD-box helicase 17)
- DKK3 (dickkopf Wnt signaling pathway inhibitor 3)
- DMD (dystrophin)
- DRAM1 (DNA damage regulated autophagy modulator 1)
- DYNLT1 (dynein light chain Tctex-type 1)
- EHMT1 (euchromatic histone lysine methyltransferase 1)
- EIF2B3 (eukaryotic translation initiation factor 2B subunit gamma)
- EIF5B (eukaryotic translation initiation factor 5B)
- EPB41L2 (erythrocyte membrane protein band 4.1 like 2)
- FAIM (Fas apoptotic inhibitory molecule)
- FAM149B1 (family with sequence similarity 149 member B1)
- FDFT1 (farnesyl-diphosphate farnesyltransferase 1)
- FHL2 (four and a half LIM domains 2)
- FMO2 (flavin containing dimethylaniline monoxygenase 2)
- GABRR2 (gamma-aminobutyric acid type A receptor subunit rho2)
- HAGH (hydroxyacylglutathione hydrolase)
- HCFC2 (host cell factor C2)
- HEBP1 (heme binding protein 1)
- HLF (HLF transcription factor, PAR bZIP family member)
- HLTF (helicase like transcription factor)
- HNRNPAB (heterogeneous nuclear ribonucleoprotein A/B)
- HNRNPH2 (heterogeneous nuclear ribonucleoprotein H2)
- JPT2 (Jupiter microtubule associated homolog 2)
- KAZALD1 (Kazal type serine peptidase inhibitor domain 1)
- KIF5C (kinesin family member 5C)
- LEPR (leptin receptor)
- MIR9-1HG (MIR9-1 host gene)
- MTERF3 (mitochondrial transcription termination factor 3)
- NABP1 (nucleic acid binding protein 1)
- PCMT1 (protein-L-isoaspartate (D-aspartate) O-methyltransferase)
- PDE4DIP (phosphodiesterase 4D interacting protein)
- PLEKHH3 (pleckstrin homology, MyTH4 and FERM domain containing H3)
- PRKAR1A (protein kinase cAMP-dependent type I regulatory subunit alpha)
- PRKAR1B (protein kinase cAMP-dependent type I regulatory subunit beta)
- RAB11FIP2 (RAB11 family interacting protein 2)
- RAC2 (Rac family small GTPase 2)
- SH3BP5 (SH3 domain binding protein 5)
- SLC5A6 (solute carrier family 5 member 6)
- SOX11 (SRY-box transcription factor 11)
- SPAG7 (sperm associated antigen 7)
- TLE1 (TLE family member 1, transcriptional corepressor)
- TSC22D3 (TSC22 domain family member 3)
- URI1 (URI1 prefoldin like chaperone)
- VGLL4 (vestigial like family member 4)
- ZNF287 (zinc finger protein 287)
- ZNF79 (zinc finger protein 79)
- ZNF839 (zinc finger protein 839)
- ZNHIT1 (zinc finger HIT-type containing 1)
- ZNHIT6 (zinc finger HIT-type containing 6)
- ZPBP (zona pellucida binding protein)
- ZRSR2 (zinc finger CCCH-type, RNA binding motif and serine/arginine rich 2)
- ZSCAN12 (zinc finger and SCAN domain containing 12)
- ZSCAN16 (zinc finger and SCAN domain containing 16)
- ZYX (zyxin)
- ZZEF1 (zinc finger ZZ-type and EF-hand domain containing 1)

Down-regulated or lower (66):
SLC26A1, INF2, DPYSL4, DPT, NEU2, TAOK2, GFPT1, ZNF451, AMELY, QKI, ALDH3B1, IGHM, NPM1, NPHP4, INHBE, LPCAT4, ADAMTS8, GP9, AHCYL2, DUSP7, BRD3OS, ITGB4, TMT1A, OPRM1, ICAM3,
ADI1, AKAP13, CHML, BTF3, KRIT1, COPZ1, KRT19P2, APOA1, LAMB4, DNM1L, PRKCI, NRSN2, ABR, TAPBPL, ZNF821, BAZ2A, MSH6, MPP3, MFSD1, BICD1, BBS10, CAST, PSMD10, KCND3, TOX4,
GTF2E1, TM4SF1, IGF2R, MVB12B, ZNF83, LOC100508797, LHCGR, CCR1, C6orf62, COPS8, ATXN2, CCNC, KCNK5, FASTKD5, COL4A3, KAZN
